CPC007 A375 24H-BRD-A76641868-10.0
Homo sapiens, Enrichr library LINCS L1000 Chem Pert

Set type: genes differentially expressed after treatment with a drug or compound
Resource: https://clue.io/

Up-regulated or higher (63):
- DSG2 (desmoglein 2)
- CBFA2T2 (CBFA2/RUNX1 partner transcriptional co-repressor 2)
- GPATCH8 (G-patch domain containing 8)
- H2AZ2 (H2A.Z variant histone 2)
- ALDH18A1 (aldehyde dehydrogenase 18 family member A1)
- CLTA (clathrin light chain A)
- CIZ1 (CDKN1A interacting zinc finger protein 1)
- EBNA1BP2 (EBNA1 binding protein 2)
- SASH3 (SAM and SH3 domain containing 3)
- CALY (calcyon neuron specific vesicular protein)
- NPR2 (natriuretic peptide receptor 2)
- CIAPIN1 (cytokine induced apoptosis inhibitor 1)
- DLGAP1 (DLG associated protein 1)
- CALU (calumenin)
- FGA (fibrinogen alpha chain)
- CEP72 (centrosomal protein 72)
- DTL (denticleless E3 ubiquitin protein ligase adapter)
- CBLL1 (Cbl proto-oncogene like 1)
- CA12 (carbonic anhydrase 12)
- ABI2 (abl interactor 2)
- MTMR7 (myotubularin related protein 7)
- CLPX (caseinolytic mitochondrial matrix peptidase chaperone subunit X)
- PLEKHH3 (pleckstrin homology, MyTH4 and FERM domain containing H3)
- SDHB (succinate dehydrogenase complex iron sulfur subunit B)
- NOLC1 (nucleolar and coiled-body phosphoprotein 1)
- ARHGAP28 (Rho GTPase activating protein 28)
- TAF1D (TATA-box binding protein associated factor, RNA polymerase I subunit D)
- GTF3C2 (general transcription factor IIIC subunit 2)
- CYP1A1 (cytochrome P450 family 1 subfamily A member 1)
- CDS2 (CDP-diacylglycerol synthase 2)
- ECPAS (Ecm29 proteasome adaptor and scaffold)
- KIAA0753 (KIAA0753)
- EP400 (E1A binding protein p400)
- MAP2K2 (mitogen-activated protein kinase kinase 2)
- DLGAP4 (DLG associated protein 4)
- CCNH (cyclin H)
- AKT1 (AKT serine/threonine kinase 1)
- CACYBP (calcyclin binding protein)
- BATF (basic leucine zipper ATF-like transcription factor)
- APEH (acylaminoacyl-peptide hydrolase)
- ASPH (aspartate beta-hydroxylase)
- HDLBP (high density lipoprotein binding protein)
- CAPN9 (calpain 9)
- EIF1AX (eukaryotic translation initiation factor 1A X-linked)
- GPR12 (G protein-coupled receptor 12)
- ULK2 (unc-51 like autophagy activating kinase 2)
- RTN3 (reticulon 3)
- B4GALT4 (beta-1,4-galactosyltransferase 4)
- ATXN10 (ataxin 10)
- PPP1CA (protein phosphatase 1 catalytic subunit alpha)
- DEFB1 (defensin beta 1)
- RETREG2 (reticulophagy regulator family member 2)
- FAIM (Fas apoptotic inhibitory molecule)
- ACBD3 (acyl-CoA binding domain containing 3)
- DNAL4 (dynein axonemal light chain 4)
- IFT81 (intraflagellar transport 81)
- ABCA6 (ATP binding cassette subfamily A member 6)
- NOTCH1 (notch receptor 1)
- NR0B1 (nuclear receptor subfamily 0 group B member 1)
- NAXD (NAD(P)HX dehydratase)
- GHR (growth hormone receptor)
- CDKN2D (cyclin dependent kinase inhibitor 2D)
- KIAA0319L (KIAA0319 like)

Down-regulated or lower (35):
CDKL5, CLSPN, DDX27, DNAH17, ARHGEF2, TSPAN6, CLDN11, CD163, ARL1, AAGAB, HADHA, PIGB, CADM4, PTPRC, CD86, MBNL1, BCLAF1, GATA3, KRT5, SPR, NQO2, MLNR, PTPN21, EED, BGN,
DKK3, CHST3, SNTB2, C2orf68, C1orf116, ZNF821, RNH1, RBMS1, CTDP1, CHRNA4
